Organism: Mus musculus
Source: Enrichr library RummaGEO DrugPerturbations 2025
Set type: genes differentially expressed after treatment with a drug or compound
Resource: https://rummageo.com/

Up-regulated or higher (569):
Ugt8a, Zcchc10, Mrps17, Cdc42ep3, Mrpl49, Nploc4, Pno1, Relb, Krr1, Arsj, Lgals9, Cdc45, Tigar, Plcb1, Tcof1, Ccdc117, Cdt1, Denr, Il13ra2, Nop58, Mcm4, Usp27x, Nfkbia, Pcdh9, Haus3,
Nop14, Atp6v0a2, Slc5a1, Pbdc1, Dcp2, Mgme1, Dnah5, Ndufaf2, Hdc, Rrm2, Hemgn, Clec5a, Cebpg, Nans, Nip7, Rigi, Chpt1, Macir, Aarsd1, Hspbap1, Psmd8, Adcy8, Igf2bp1, Phlda2, Rbms3,
Ndufaf4, Cox14, Mrpl16, Esco2, Eif3g, Lmo7, Ankrd31, Dnaaf11, Rbm34, Trmt6, Tiparp, Bud31, Adamts19, Odc1, Bid, Nfkbib, Mrpl13, Chac1, Plb1, Haspin, Parp14, Parp10, Kcnd2, Nsl1, Rab21,
P4ha3, Sytl2, Nwd2, Orc6, Hsph1, Gtf2h1, Hells, Sgk1, Spata2, Dhx58, Golt1b, Dnttip2, Clic4, Hspa5, Hmgn5, Mindy3, Irak3, Lrrd1, Cpq, Nfkb2, Mad2l1, Cct3, Sesn2, Zswim5, Paf1,
Mphosph10, Wdr74, Pea15a, Ccl2, Trafd1, Slc25a44, Uchl3, Sycp1, Chrnb2, Rnd1, Pwp2, Psma4, Mgam, Ddx18, Ctse, Coq10b, Fam177a, Atrip, Elavl4, Il6, Cnbp, Iqch, Cxcl9, Klk14, Cfap46,
Daxx, Adam2, Serpinb2, Rab30, Sh3rf2, Nanog, Rapgef4, Rtp4, Prr3, Usp39, Tusc2, Pigl, Rsad2, Slc39a8, Pdlim1, Cdk11b, Nolc1, Strap, Spib, Nmd3, Abcb5, Pprc1, Syt1, Gp6, Mak16,
Mettl13, Srprb, Emc7, Pop5, Rpa1, Mtfr2, Rexo2, Clu, Abhd10, Max, Eaf2, Gle1, Itga4, Aen, Dnaja1, Mbd1, Tc2n, Rbfox1, Birc5, Cgas, Adamts4, Tasor2, Jph1, Cct6a, Dnah6,
Pithd1, Zfp696, Hecw1, Mta2, Colec10, Iscu, Clmp, Arhgap1, Amotl2, Tnfsf15, Atg12, Glrx5, Cenph, Zfp410, Tectb, Nckap5, Steep1, Abcc5, Ccne2, Slc2a6, Rnf223, Tssc4, Syt16, Chchd4, Uqcrq,
Cptp, Cpeb2, Ddx55, Ppp1r15a, Phlda1, Nars1, Ccdc158, Eif2b4, Dph2, Slco4a1, Ak6, Scn7a, Angptl4, Tnfaip1, Omp, Tsr1, Mcm10, Cdc6, Ythdf1, Exo1, Cacna2d2, Brix1, Vgll3, Sp100, Nup155,
Utp14a, Ccdc186, Art3, Ankrd45, Ppm1f, Kcnj3, Psme3, Cfap92, Mpv17l, Stat2, Nubp2, Suv39h2, Krt17, Nkapd1, Usp16, Slbp, Dgkk, Poldip2, Dyrk4, Txn2, Kin, Myom2, Cycs, Rangap1, Med19,
Shmt2, Akirin1, Slc16a6, Orai1, Grin2d, Gart, Atm, Dbr1, Nifk, Mafb, Plekha3, Tnfrsf9, Ptp4a1, Slc5a6, Rspo3, Snx16, Cmpk2, Sf3b4, Bcl6, Dnajc2, Enpp4, Polr2g, Rae1, Map7d2, Plekhs1,
Ephb1, Cd74, Fam171b, Ccdc25, Nol8, Klrg2, Ak2, Gnat1, Prpf19, Selp, Pglyrp2, Ccdc86, Rbmx2, Helz2, Casp8ap2, Nom1, Hspa14, Ddx21, Hadh, Tlr3, Mitd1, Rtp3, Gid8, Alox8, Srrd,
Atp13a4, Cdc37l1, Fxyd1, Arpc5l, Adar, Ppa1, Cltb, Fignl1, G3bp2, Snf8, Dhfr, Atg3, Endod1, Cisd1, Fbn1, Pik3r3, Cops8, Helq, Stmn2, Ebna1bp2, Sema3a, Dapl1, Tipin, Pde6b, Shisa5,
Parp12, Entpd1, Nalf1, Arhgdib, Tor3a, Dph3, Qtrt2, Atp6v0b, Tnfaip8l3, Dcdc2c, Rab20, Dusp8, Stat1, Polr1f, Slc25a25, Hspe1, Ak9, IFI27L2, Vma22, Hecw2, Thbs3, Tnip3, Samd9l, Atp6v1d, Papolb,
Calr, Pof1b, Abcg2, Vcam1, Khdrbs3, Pgam5, Aven, Atad5, Rwdd4a, Fastkd3, Fam53a, Riok2, Dlec1, Ctnna3, Eif1ad, Ifi35, Myh13, Polr1a, Zfp503, Lrrc59, Tmem130, Slc7a14, Tmx2, Il18rap, Ier5,
Irf7, Ifit2, Abhd13, Rad51ap1, Naa50, Lsg1, Ddit3, Traf4, Stx11, Zfand2a, Klf4, Psd, Coq5, Fbxo33, Cxcl16, Mx1, Angptl6, Umps, Cenpq, Terf2ip, Rgs7bp, Cflar, Surf6, Gnl3, Upf3b,
Neurl3, Adh7, Ggps1, Rad51, Ddx24, Mlana, Btbd10, Tapbp, Selenos, Tmco1, Prkrip1, Cldn18, Akr1b1, Kdr, Hook1, Mphosph8, Gcnt1, Atrn, Relt, Fam111a, Prr5, Parm1, Rbfox3, Slc7a6, Tmf1,
Atf3, Ltv1, Zeb1, Grpel1, Macrod2, Naalad2, Xaf1, Gap43, Med17, Bank1, Dcun1d5, Rsl1d1, Eif2b1, Spag16, Sox9, Arhgap30, Pde8b, Herc6, Angpt1, Bola3, Dnaja2, Cntd1, Ace2, Exosc2, Zbtb45,
Armc3, Atp6v1f, Fcer2a, Ankrd33b, Rbm28, Trp53, Ccdc137, Rnf213, Lig4, Eif2ak2, Heatr3, Ublcp1, Scn9a, Ptcd1, Nhlh2, Ferry3, Gdnf, Usp18, Areg, Sir2l1, Eif2s1, Gpn3, Mrps26, Ghitm, Plce1,
Tapbpl, Emc3, Adrm1, Mocs2, Arl14ep, Edn1, Mars1, Ska3, Orc2, Stxbp5l, Ifrd1, Kctd13, Nalcn, Tex15, Bysl, Cdhr1, Parp3, Trim25, Eef1e1, Hsp90aa1, Smg8, Ube2l6, Prrg4, Synj1, Ppil4,
Ctsw, Ppp1r2, Ndufb9, Pak5, Ddx25, Yod1, Xirp2, Nop56, ZNF707, Imp4, Aars1, Ifih1, Clgn, Pip5k1a, Mars2, Plscr2, Tbrg1, Klf16, Fsaf1, Kitl, Bfar, Rnf19b, Atg4a, Efcab3, Cpeb1,
Rmi1, Map4k1, Trmt10c, Pdrg1, Lactb, Rmc1, Atp6v1c2, Adgrf5, Rap1b, Exosc1, Inip, Lurap1l, Tent5a, Atp6v0c, Emc6, Utp4, Wars1, Ubn1, Nexmif, Cd274, Gen1, Derl1, Ahsa1, Otud6b, Slc35b1,
Ccdc85a, Cpne9, Wdr77, Kansl2, Dnajc25, Dnajc9, Nfatc2ip, Mosmo, Jag1, Adgb, Nrxn3, Rd3, Cebpz, Sec23b, Plk2, Plpbp, Bcl2l15, Creb3, Slc25a32

Down-regulated or lower (651):
Abcd4, Abhd14b, Acacb, Acadl, Acbd6, Acsl3, Acvr2b, Adam10, Add2, Add3, Adgrg6, Adgrl2, Adprh, Adss1, Afap1l2, Afdn, Ahnak, Akap7, Akap9, Akr1e1, Akt3, Aldoc, Ank3, Ankrd17, Ankrd28,
Ankzf1, Anp32a, Aox1, Ap3b1, Arb2a, Arhgap21, Arhgef19, Arhgef25, Arid1b, Arid4b, Asap1, Ascc1, Ash1l, Asph, Atad2b, Atp11b, Atp11c, Atp2b1, Atp2c1, Atrx, Atxn10, Baiap2, Basp1, Baz1a, Baz2b,
Bbx, Bend5, Birc6, Bloc1s5, Bltp1, Bmp7, Bmpr1a, Bmpr2, Bnip3, Cald1, Camk2d, Caprin1, Cast, Cc2d2a, Ccbe1, Ccdc50, Ccdc82, Ccdc90b, Ccni, Ccny, Cd109, Cd99l2, Cda, Cdc25c, Cdc40,
Cdc42bpa, Cdin1, Cdk14, Cdkn1b, Celf2, Cenpc1, Cep112, Cep350, Cert1, Chchd5, Chd2, Chd6, Chm, Chmp2a, Cimip3, Cirsr, Ckap4, Clcn3, Cnksr3, Cnn3, Cnot6l, Cobl, Col18a1, Col5a1, Col8a1,
Cop1, Copg2, Cops2, Cox20, Cplane1, Cpne8, Cradd, Creb1, Crebbp, Csad, Csnk1a1, Csnk2a1, Ctcf, Ctnna1, Ctnnal1, Ctps2, Cul3, Cux1, Cyp26b1, Cyrib, Dbn1, Dcaf6, Dcaf8, Dcbld2, Ddx10,
Dennd1b, Deptor, Dhrs3, Dhrs9, Dhx40, Dhx57, Diaph2, Diaph3, Dlg1, Dnajc1, Dnpep, Dock5, Dock7, Dph6, Drc10, Dsc2, Dspp, Dst, Dync1i2, Dync2h1, Dynlt3, Dyrk1a, Ecpas, Eef1g, Eef2,
Efna5, Egln3, Ehbp1, Ehmt1, Eid1, Eif3h, Eif4b, Elmo3, Eml4, Eml5, Emp2, Eno2, Enox2, Epb41, Epb41l1, Epcam, Ephb2, Eps15, Erbb2, Erbin, Erc1, Ero1a, Espn, Etv1, Evi5l,
Exoc4, Exoc6b, Exoc7, Eya2, Ezh1, Ezh2, Fabp5, Faf1, Fam114a1, Fam117b, Fam168a, Fam171a1, Fbxl19, Fbxo11, Fbxo3, Fggy, Flna, Fmn1, Fmnl2, Fmo1, Fndc3a, Fubp1, Fundc2, Fut8, G2e3,
Gabbr1, Galk1, Galnt1, Galnt2, Galnt7, Gbe1, Gcat, Ghrl, Gja1, Gkap1, Glg1, Glmn, Gls, Gnai2, Gnpat, Golph3l, Gpr146, Gpr75, Gsk3b, Gsr, Gys1, H1f0, H1f2, H1f4, H1f5,
H2ac19, H3-3B, Hebp2, Hectd1, Hgsnat, Higd1a, Hk1, Hk2, Hmg20a, Hmga2, Hnrnpa1, Hnrnpa3, Hnrnpr, Hnrnpul1, Hook3, Hoxa3, Hsp90ab1, Hsp90b1, Hspa8, Htra1, Huwe1, Ica1, Ift43, Ift74, Ift81,
Ift88, Iftap, Igbp1, Igf1r, Igf2bp2, Igf2r, Igfbp4, Igsf3, Ilf3, Immp2l, Insr, Iqce, Iqgap1, Irak4, Itgb3bp, Itgb4, Itpr2, Itsn1, Jak2, Jarid2, Jkamp, Kat6b, Elk3, Kdm3a, Kdm5b,
Kdm5c, Kdm6a, Kdm7a, KIAA0040, KIAA1217, Kif16b, Kif3a, Kifap3, Kiz, Kmt2c, Kmt2e, Krt7, Ktn1, Lad1, Lamc1, Lcor, Lcorl, Lgr6, Lipe, Lnpep, Lpgat1, Lpin1, Lpp, Lrp2bp, Lrrc1,
Lrrc75b, Lrrfip1, Lrrk1, Ltbp1, Ltbp3, Lyl1, Lyrm2, Lyst, Macc1, Macf1, Macroh2a2, Magi3, Maml3, Man1a2, Man2a1, Map3k1, Map3k4, Map3k5, Mapk8ip3, Marveld1, Mast4, Matk, Matr3, Pcm1, Mboat1,
Mbtd1, Megf6, Mettl27, Mib1, Mindy4, Mkln1, Mllt10, Mmp24, Mnat1, Mnd1, Mob3b, Morc4, Mpnd, Mms19, Mtap, Mthfd1l, Mtss1, Mxi1, Mycbp2, Myh10, Myo18a, Myo9a, Myof, Nacc2, Narf,
Nav1, Nav2, Nbas, Nbeal1, Ncoa7, Ncor1, Ndrg1, Ndufaf3, Ndufs4, Nectin4, Nedd4, Nek7, Nf1, Nfia, Nfib, Nfix, Nipbl, Nipsnap1, Nono, Npepps, Npm1, Nr2c2, Nsa2, Nudt14, Nxn,
Osbpl1a, Oxct1, P4ha1, Pacs1, Pafah1b1, Palld, Pals2, Papss1, Pard3, Parp16, Patj, Pbrm1, Pbx1, Pbx2, Pcbp2, Pcbp3, Pcmtd2, Pcyt1b, Pdcd4, Pde7a, Pdgfra, Pdk1, Pdlim7, Pds5b, Pdzrn3,
Peak1, Per3, Pex11g, Pfdn5, Pfkl, Pfkp, Pgap1, Pgk1, Phf14, Phf21a, Phlpp1, Pigq, Pitpnc1, Pak1, Pkn1, Pkn2, Pknox1, Pkp2, Pla2g7, Plec, Plekhn1, Plod1, Plod2, Pmel, Pmepa1, Pnisr,
Poc1b, Ppa2, Ppdpf, Ppl, Ppp1r12a, Ppp1r9a, Ppp1r9b, Ppp2r3a, Ppp2r5c, Ppp3cb, Prdx2, Prelid2, Prkacb, Prkar2b, Prkca, Prkcz, Prkd3, Prrc2c, Prss8, Psme4, Tep1, Ptges, Pgf, Ptpn4, Ptprf,
Ptprk, Pttg1ip, R3hcc1, R3hdm2, Rab10, Rabgap1l, Rad21, Rala, Ralgapa1, Ralgapa2, Rapgef1, Rara, Rarg, Rasa1, Rbl1, Rbpj, Rfx3, Rlf, Rnaseh2c, Rnf157, Rnf217, Rnpepl1, Rock2, Rorc, Rpl13a,
Rpl15, Rpl17, Rpl21, Rpl23, Rpl23a, Rpl27a, Rpl31, Rpl37a, Rpl6, Rplp2, Rps16, Rps25, Rps6ka6, Rps7, Rpsa, Rreb1, Rsf1, Rsrc1, Rtn4, Rufy2, Runx1, Rxra, Samd12, Sanbr, Sapcd2,
Sbf2, Scaper, Scyl1, Sdc3, Sdccag8, Sec63, Sema3e, Senp6, Septin5, Serbp1, Sertad3, Setd1b, Setd2, Setd5, Sfmbt2, Sfpq, Sfr1, Sfxn3, Sh2d3c, Sh2d7, Sh3bgrl, Sh3d19, Sh3kbp1, Siae, Sipa1l1,
Skap2, Slc10a7, Slc25a13, Slc2a1, Slc38a6, Slc39a10, Slc39a3, Slc48a1, Slc4a8, Sltm, Smarca2, Smc5, Smchd1, Smg6, Smim19, Smyd3, Snx6, Socs2, Sorbs2, Sox5, Sp1, Sp3, Spa17, Sptbn2, Sptbn5,
Srbd1, Sspn, Stag2, Stard10, Stau2, Stim2, Rp2, Stk39, Strbp, Stx17, Suclg2, Supt3, Svil, Syne1, Syne2, Tbc1d19, Tbc1d9b, Tbca, Tbck, Tbl1xr1, Tcea3, Tcf12, Tcf25, Tcf7l1, Tcf7l2,
Tctn1, Tead2, Tenm4, Tes, Tgfa, Thoc2, Timm22, Tle5, Tmem135, Tmem53, Tmem94, Tmx4, Tnfsf13, Tnks, Tnrc18, Top2b, Tpk1, Tpm4, Tpr, Trib2, Trip12, Trpm4, Trps1, Trpv4, Tslp,
Ttc21b, Ttc3, Ttc5, Tubb4a, Tusc3, Ube2e3, Ube2q2, Ube3a, Ubxn8, Ufsp2, Ugp2, Usf3, Usp3, Usp34, Usp47, Usp9x, Utrn, Vegfa, Vezt, Vim, Vps13a, Vps13b, Vti1a, Vwa1, Wac,
Wdr19, Wdr36, Wdr38, Wdr5b, Wdr93, Wipf2, Wls, Wnk1, Xiap, Xpa, Ylpm1, Ywhaz, Zcchc7, Zfand3, Zfand6, Zfhx3, Zfp318, Zfp608, Zfp704, Zfp775, Zmat5, Zmiz1, Zmym2, ZNF292, ZNF395

Gene set: GSE205550,GSE205552 2 V 1 DOXORUBICIN MOUSE
Study: GSE205550, GSE205552
